CPC012 NEU 24H-BRD-K10554164-10.0
Homo sapiens, Enrichr library LINCS L1000 Chem Pert

Set type: genes differentially expressed after treatment with a drug or compound
Resource: https://clue.io/

Up-regulated or higher (40):
- SMC1A (structural maintenance of chromosomes 1A)
- CFH (complement factor H)
- POLE2 (DNA polymerase epsilon 2, accessory subunit)
- ARG1 (arginase 1)
- ERG (ETS transcription factor ERG)
- DICER1 (dicer 1, ribonuclease III)
- IFNGR1 (interferon gamma receptor 1)
- CETN2 (centrin 2)
- CNOT8 (CCR4-NOT transcription complex subunit 8)
- NUDT21 (nudix hydrolase 21)
- ADCYAP1 (adenylate cyclase activating polypeptide 1)
- APBB2 (amyloid beta precursor protein binding family B member 2)
- CAV2 (caveolin 2)
- PLXDC1 (plexin domain containing 1)
- DTNA (dystrobrevin alpha)
- KCTD5 (potassium channel tetramerization domain containing 5)
- KRT13 (keratin 13)
- TOMM70 (translocase of outer mitochondrial membrane 70)
- CLDN15 (claudin 15)
- KCNJ12 (potassium inwardly rectifying channel subfamily J member 12)
- CLCNKB (chloride voltage-gated channel Kb)
- SYNGR3 (synaptogyrin 3)
- PDE4DIP (phosphodiesterase 4D interacting protein)
- LOC220594
- TIPARP (TCDD inducible poly(ADP-ribose) polymerase)
- ITGA2B (integrin subunit alpha 2b)
- INF2 (inverted formin 2)
- EPOR (erythropoietin receptor)
- CCND1 (cyclin D1)
- LINS1 (lines homolog 1)
- HSPA1L (heat shock protein family A (Hsp70) member 1 like)
- NR0B1 (nuclear receptor subfamily 0 group B member 1)
- SYK (spleen associated tyrosine kinase)
- PTK2B (protein tyrosine kinase 2 beta)
- APOE (apolipoprotein E)
- DPT (dermatopontin)
- NR0B2 (nuclear receptor subfamily 0 group B member 2)
- LRFN4 (leucine rich repeat and fibronectin type III domain containing 4)
- PMAIP1 (phorbol-12-myristate-13-acetate-induced protein 1)
- HAVCR1 (hepatitis A virus cellular receptor 1)

Down-regulated or lower (95):
- GYPA (glycophorin A (MNS blood group))
- NPRL3 (NPR3 like, GATOR1 complex subunit)
- CACYBP (calcyclin binding protein)
- ITGBL1 (integrin subunit beta like 1)
- NDUFS3 (NADH:ubiquinone oxidoreductase core subunit S3)
- KLHL20 (kelch like family member 20)
- CYB5B (cytochrome b5 type B)
- AP3S2 (adaptor related protein complex 3 subunit sigma 2)
- BAD (BCL2 associated agonist of cell death)
- TJP1 (tight junction protein 1)
- CDC14B (cell division cycle 14B)
- EED (embryonic ectoderm development)
- ADAM28 (ADAM metallopeptidase domain 28)
- PIGB (phosphatidylinositol glycan anchor biosynthesis class B)
- DBP (D-box binding PAR bZIP transcription factor)
- RETREG2 (reticulophagy regulator family member 2)
- IGHA1 (immunoglobulin heavy constant alpha 1)
- JMJD7 (jumonji domain containing 7)
- CALCRL (calcitonin receptor like receptor)
- CIAPIN1 (cytokine induced apoptosis inhibitor 1)
- DNAJC22 (DnaJ heat shock protein family (Hsp40) member C22)
- CCT8L2 (chaperonin containing TCP1 subunit 8 like 2)
- ZMYM2 (zinc finger MYM-type containing 2)
- C2 (complement C2)
- BTBD7 (BTB domain containing 7)
- KCNA2 (potassium voltage-gated channel subfamily A member 2)
- CDK7 (cyclin dependent kinase 7)
- SKP1 (S-phase kinase associated protein 1)
- KCNMA1 (potassium calcium-activated channel subfamily M alpha 1)
- ABLIM1 (actin binding LIM protein 1)
- IRF5 (interferon regulatory factor 5)
- CYP1A1 (cytochrome P450 family 1 subfamily A member 1)
- FERMT2 (FERM domain containing kindlin 2)
- ETAA1 (ETAA1 activator of ATR kinase)
- BAIAP2 (BAR/IMD domain containing adaptor protein 2)
- ZNF862 (zinc finger protein 862)
- YRDC (yrdC N6-threonylcarbamoyltransferase domain containing)
- BCLAF1 (BCL2 associated transcription factor 1)
- ADCK2 (aarF domain containing kinase 2)
- PRDM16 (PR/SET domain 16)
- EEF1D (eukaryotic translation elongation factor 1 delta)
- BIN3-IT1 (BIN3 intronic transcript 1)
- CD27 (CD27 molecule)
- GABRG2 (gamma-aminobutyric acid type A receptor subunit gamma2)
- APMAP (adipocyte plasma membrane associated protein)
- CCL8 (C-C motif chemokine ligand 8)
- CHIC2 (cysteine rich hydrophobic domain 2)
- H4C4 (H4 clustered histone 4)
- COL1A1 (collagen type I alpha 1 chain)
- ARHGAP11A (Rho GTPase activating protein 11A)
- CAPNS1 (calpain small subunit 1)
- MYDGF (myeloid derived growth factor)
- GFPT1 (glutamine--fructose-6-phosphate transaminase 1)
- CDKL3 (cyclin dependent kinase like 3)
- CPA2 (carboxypeptidase A2)
- IMPG1 (interphotoreceptor matrix proteoglycan 1)
- GABRR2 (gamma-aminobutyric acid type A receptor subunit rho2)
- FGFR1 (fibroblast growth factor receptor 1)
- EPHX2 (epoxide hydrolase 2)
- ESYT1 (extended synaptotagmin 1)
- IGFBP1 (insulin like growth factor binding protein 1)
- IER3 (immediate early response 3)
- HACD3 (3-hydroxyacyl-CoA dehydratase 3)
- DDX27 (DEAD-box helicase 27)
- ARFGAP1 (ARF GTPase activating protein 1)
- FAM149B1 (family with sequence similarity 149 member B1)
- DYNC2LI1 (dynein cytoplasmic 2 light intermediate chain 1)
- CARTPT (CART prepropeptide)
- CREBBP (CREB binding lysine acetyltransferase)
- KCNQ2 (potassium voltage-gated channel subfamily Q member 2)
- ARPP19 (cAMP regulated phosphoprotein 19)
- ARHGEF17 (Rho guanine nucleotide exchange factor 17)
- HLA-DRA (major histocompatibility complex, class II, DR alpha)
- APLNR (apelin receptor)
- CAST (calpastatin)
- AIF1 (allograft inflammatory factor 1)
- SNCA (synuclein alpha)
- EIF1AX (eukaryotic translation initiation factor 1A X-linked)
- ALPG (alkaline phosphatase, germ cell)
- NPY (neuropeptide Y)
- GMFB (glia maturation factor beta)
- CD68 (CD68 molecule)
- PPBP (pro-platelet basic protein)
- PAFAH1B1 (platelet activating factor acetylhydrolase 1b regulatory subunit 1)
- NPM1 (nucleophosmin 1)
- ATP5MG (ATP synthase membrane subunit g)
- ATG12 (autophagy related 12)
- TMEM230 (transmembrane protein 230)
- HMBS (hydroxymethylbilane synthase)
- IQGAP1 (IQ motif containing GTPase activating protein 1)
- KEAP1 (kelch like ECH associated protein 1)
- DTNB (dystrobrevin beta)
- TFPI (tissue factor pathway inhibitor)
- ARHGEF10 (Rho guanine nucleotide exchange factor 10)
- ABCB6 (ATP binding cassette subfamily B member 6 (LAN blood group))
